# CPC006 SKM1 6H-mw-a1-12-10.0

Organism: Homo sapiens
Source: Enrichr library LINCS L1000 Chem Pert
Set type: genes differentially expressed after treatment with a drug or compound
Resource: https://clue.io/

Up-regulated or higher (118):
- SPINK2 (serine peptidase inhibitor Kazal type 2)
- ISYNA1 (inositol-3-phosphate synthase 1)
- DNMT1 (DNA methyltransferase 1)
- BRD3OS (BRD3 opposite strand)
- GRK6 (G protein-coupled receptor kinase 6)
- WASHC3 (WASH complex subunit 3)
- CCDC85B (coiled-coil domain containing 85B)
- DICER1 (dicer 1, ribonuclease III)
- PSORS1C2 (psoriasis susceptibility 1 candidate 2)
- PATJ (PATJ crumbs cell polarity complex component)
- RFC2 (replication factor C subunit 2)
- KCNK5 (potassium two pore domain channel subfamily K member 5)
- NPAS2 (neuronal PAS domain protein 2)
- CLEC16A (C-type lectin domain containing 16A)
- ZNF329 (zinc finger protein 329)
- KIF18B (kinesin family member 18B)
- POLR2I (RNA polymerase II subunit I)
- NPDC1 (neural proliferation, differentiation and control 1)
- NEMP1 (nuclear envelope integral membrane protein 1)
- SSTR3 (somatostatin receptor 3)
- ARFIP2 (ARF interacting protein 2)
- TCF3 (transcription factor 3)
- CACNA1I (calcium voltage-gated channel subunit alpha1 I)
- TBC1D1 (TBC1 domain family member 1)
- ALDH18A1 (aldehyde dehydrogenase 18 family member A1)
- ARIH1 (ariadne RBR E3 ubiquitin protein ligase 1)
- IMPG1 (interphotoreceptor matrix proteoglycan 1)
- SLC29A1 (solute carrier family 29 member 1 (Augustine blood group))
- MARS1 (methionyl-tRNA synthetase 1)
- ACAA2 (acetyl-CoA acyltransferase 2)
- PHGDH (phosphoglycerate dehydrogenase)
- INTS9 (integrator complex subunit 9)
- MCOLN1 (mucolipin TRP cation channel 1)
- SRC (SRC proto-oncogene, non-receptor tyrosine kinase)
- TOX4 (TOX high mobility group box family member 4)
- TJAP1 (tight junction associated protein 1)
- PTK2B (protein tyrosine kinase 2 beta)
- PLXNA1 (plexin A1)
- TLE4 (TLE family member 4, transcriptional corepressor)
- HUS1 (HUS1 checkpoint clamp component)
- ITM2B (integral membrane protein 2B)
- PRR14 (proline rich 14)
- FBXO7 (F-box protein 7)
- IGF1R (insulin like growth factor 1 receptor)
- SULT1E1 (sulfotransferase family 1E member 1)
- CCR9 (C-C motif chemokine receptor 9)
- USP15 (ubiquitin specific peptidase 15)
- NRXN2 (neurexin 2)
- ARHGAP26 (Rho GTPase activating protein 26)
- NCR1 (natural cytotoxicity triggering receptor 1)
- CDH3 (cadherin 3)
- NR0B2 (nuclear receptor subfamily 0 group B member 2)
- HMGA2 (high mobility group AT-hook 2)
- HAVCR1 (hepatitis A virus cellular receptor 1)
- NR0B1 (nuclear receptor subfamily 0 group B member 1)
- NRG1 (neuregulin 1)
- NOX4 (NADPH oxidase 4)
- MPZL1 (myelin protein zero like 1)
- HTR5A (5-hydroxytryptamine receptor 5A)
- PDE4DIP (phosphodiesterase 4D interacting protein)
- SLC3A2 (solute carrier family 3 member 2)
- CRBN (cereblon)
- DTL (denticleless E3 ubiquitin protein ligase adapter)
- PKLR (pyruvate kinase L/R)
- SFRP1 (secreted frizzled related protein 1)
- EDA2R (ectodysplasin A2 receptor)
- CCND2 (cyclin D2)
- IVD (isovaleryl-CoA dehydrogenase)
- HSP90B1 (heat shock protein 90 beta family member 1)
- KCNMA1 (potassium calcium-activated channel subfamily M alpha 1)
- GZMK (granzyme K)
- PHKA1 (phosphorylase kinase regulatory subunit alpha 1)
- APOE (apolipoprotein E)
- COPZ1 (coat protein complex I subunit zeta 1)
- GUF1 (GTP binding elongation factor GUF1)
- KAT7 (lysine acetyltransferase 7)
- PRPF18 (pre-mRNA processing factor 18)
- LOX (lysyl oxidase)
- KHDRBS3 (KH RNA binding domain containing, signal transduction associated 3)
- ABCD3 (ATP binding cassette subfamily D member 3)
- AFF1 (ALF transcription elongation factor 1)
- RFX1 (regulatory factor X1)
- NUDT9 (nudix hydrolase 9)
- CPD (carboxypeptidase D)
- H2BC8 (H2B clustered histone 8)
- PRKD3 (protein kinase D3)
- PCM1 (pericentriolar material 1)
- HACL2 (2-hydroxyacyl-CoA lyase 2)
- JPT2 (Jupiter microtubule associated homolog 2)
- SLC22A1 (solute carrier family 22 member 1)
- CEP104 (centrosomal protein 104)
- ADH5 (alcohol dehydrogenase 5 (class III), chi polypeptide)
- IFT122 (intraflagellar transport 122)
- EIF3K (eukaryotic translation initiation factor 3 subunit K)
- AURKA (aurora kinase A)
- EAPP (E2F associated phosphoprotein)
- PLXDC1 (plexin domain containing 1)
- ZNF362 (zinc finger protein 362)
- IPO9 (importin 9)
- ITGA2B (integrin subunit alpha 2b)
- RGS5 (regulator of G protein signaling 5)
- CALHM2 (calcium homeostasis modulator family member 2)
- CD93 (CD93 molecule)
- TCP10L (t-complex 10 like)
- HOMER2 (homer scaffold protein 2)
- IFT22 (intraflagellar transport 22)
- RFPL2 (ret finger protein like 2)
- FBXO9 (F-box protein 9)
- DPF2 (double PHD fingers 2)
- ITPK1 (inositol-tetrakisphosphate 1-kinase)
- SMYD3 (SET and MYND domain containing 3)
- PID1 (phosphotyrosine interaction domain containing 1)
- IFNGR1 (interferon gamma receptor 1)
- LHPP (phospholysine phosphohistidine inorganic pyrophosphate phosphatase)
- RPL18 (ribosomal protein L18)
- TGM2 (transglutaminase 2)
- BCL7C (BAF chromatin remodeling complex subunit BCL7C)
- HUNK (hormonally up-regulated Neu-associated kinase)

Down-regulated or lower (79):
AKT3, CAPZA1, CYB5R4, ATF6, BEX4, ACTC1, IGFBP1, ADH7, TBXA2R, ASMT, ACVRL1, GALR3, SNTB2, AGAP2, DEPDC1, BABAM2, ACKR4, ARHGAP25, CTNNA1, CALR, CPNE6, RAI14, CTC1, CXCR3, OXCT1,
GABRA4, BCAT1, ETS2, DLC1, WDTC1, ABCD1, EYA1, ABLIM1, ATP2A3, FIS1, FAM114A2, ASF1B, CREBBP, NPEPL1, CPNE1, CRYAB, SEC61A2, CHRNA3, DOT1L, PIK3C3, B4GALT1, NTRK2, PGRMC1, CRIPT, DNM1,
SMARCA4, BLOC1S1, SYPL1, COG7, ADGRE5, CYP2A7, CEP83, RAB11FIP2, DENND3, CAPRIN2, EPB41L1, CAPN1, EAF2, CDH2, GAR1, CENPS, ABCC6, COLGALT2, DUSP7, ATXN7L1, INPP1, ZNF451, ARHGAP28, NR1I2, C6orf47,
AFM, CNOT6, CYB5B, HNRNPH2
